# heat-inactivated MTB H37Rv Macrophage 18hr GSE67427

Organism: Homo sapiens
Source: Enrichr library RNA-Seq Disease Gene and Drug Signatures from GEO
Set type: genes differentially expressed between conditions of a GEO RNA-seq study
Resource: http://www.ncbi.nlm.nih.gov/geo/

Up-regulated or higher (498):
MBOAT7, HK2, LILRB2, KCNN4, NDRG2, EGR2, CXCL2, RRAS, MANF, MAP1LC3A, CD63, GRINA, NCF2, BTG2, TNS3, CCL18, S100B, NR3C1, GLIPR2, GRAMD1A, NFKB2, UXS1, HSPA6, BHLHE40, IL13RA1,
S100A8, VDR, ST3GAL2, NFKBIA, HS3ST3B1, TNIK, COXFA4L3, PLIN3, AKR1C3, GSN, SNX10, IL17RA, TPST1, MTF1, RALA, PSTPIP2, TNFAIP6, AMPD3, RAC2, NRP1, GLRX, IL4R, IL1A, PDLIM7, CLEC7A,
LYZ, IER3, METTL9, ACTG1, UBB, SLC43A2, MVP, ANXA11, GABARAPL1, MARCKSL1, PPIF, G0S2, LITAF, ADAMTS14, GSAP, MT1F, MT1X, CMKLR1, QPCT, MYO1G, SPPL2A, TPM4, CYP27A1, ITGB8, MSC,
CCL4L2, CHST11, PNPLA6, PLSCR1, DHRS4L2, PTPN1, MYL6, NDST1, MINK1, SPTAN1, FAM124A, TANK, CD274, SPINT2, MSANTD3, JAML, CCL3L3, ZFYVE16, HIP1, PPARD, S100A11, RAB7B, PLD3, CD14, RUNX1,
WNT5A, MCL1, ADM, TMBIM1, ADAM10, PDIA3, N4BP1, FURIN, PTPN6, SPATA13, MT1G, OLR1, ETS2, FCGR2C, RAB13, NDUFV2, CXCL3, SPRED1, MXD1, MREG, G6PD, HSPB1, BCL2A1, SLC2A6, SH3PXD2B,
BCL3, MYL12A, GNA15, CD163, ITGAX, VEGFA, MCEMP1, PSMA6, HSP90B1, MAPRE3, PTAFR, ANPEP, PLEKHO1, CSTA, DENND5A, AQP9, HCK, ATP13A3, TMEM115, RNF144B, CXCL6, MTRNR2L10, ST3GAL1, MMP9, FCER1G,
MT1M, KYNU, SH3BP5, ELL2, MAF, FMNL1, SBNO2, H3-3B, CLEC12A, KCNMB1, PPBP, CDK5RAP2, IL2RG, CCL22, DCSTAMP, MT1E, NUCB1, TREM1, LAT, SHKBP1, EPOP, NUMB, CLEC5A, ATP2A3, INHBA,
PDE4A, H3-3A, PTPRE, RGS16, CFLAR, MTRNR2L1, MEI1, HSPA5, VMP1, BEST1, VCAN, MMP19, PNKD, RPL9, TXNRD1, STOM, ITGB3, ADGRE2, SORT1, SDC4, FTH1, SUB1, SCG5, CYP1B1, DCPH1,
CCL4, MICAL2, RAI14, IRF2BP2, DNAJB5, CD226, SLC11A1, IL10RA, CD300E, RHOQ, CTSB, NPTN, ICAM1, MMP7, BID, ATP2C1, TCIRG1, DPYD, CLIC1, TALDO1, C5AR1, PTPN7, FLVCR2, MRC1, LILRB4,
WBP2, SRXN1, FGR, ADAMTSL4, NECTIN2, CTSC, RHOC, CCL13, QSOX1, BHLHE41, SQOR, TMEM132A, KDM7A, SPHK1, ARRDC4, GK, NFATC1, GADD45G, TNFSF13, ANXA1, CD48, ATP6V1H, TYMP, SLC49A4, SCARF1,
TXN, SDC2, SIRPA, MOB3C, MTRNR2L12, GLA, NT5E, TMEM150B, LILRB3, VSIR, NIBAN2, TLR2, SLC31A2, WI2-1896O14, PLAU, ZC3H12A, EML4, NFE2L2, SPI1, CKAP4, ARRB2, PIM1, SAMSN1, EHD1, CYBB,
PLAUR, CHI3L1, NRIP3, PTPN12, ASAP1, NCEH1, CCR5, SEMA4B, NFKBIE, SLC5A3, PROCR, NDP, FBP1, PGK1, CD55, GPSM3, DUSP6, LCP2, UBE2D1, SLC41A2, PSMC1, CYP27B1, ARHGAP31, STAC, SAT1,
IER5, SPINT1, ATF5, MT1H, GNG10, ANXA5, DCUN1D3, UPP1, PNP, CYTH4, MAOA, MOB3B, SLAMF8, UGP2, ARID5A, HLX, B4GALT1, PPP1R15A, TMSB10, ARFGAP3, MTRNR2L6, FLNA, ARL6IP5, SOCS3, EHBP1L1,
CRIM1, MRPS6, PMP22, ARLN, IL4I1, CLEC4A, GREM1, IL2RA, MTRNR2L8, UCP2, TIMP1, SLC20A1, ALOX5AP, CSF2RA, CSGALNACT2, TPT1, CD82, CNIH4, SOD2, PPM1M, PILRA, FCAR, GRK6, IL3RA, ADIPOR1,
DNAJB11, IFNGR2, IL1B, DOK2, SMIM3, PPP1R18, NINJ1, PRKCD, THEMIS2, IL7R, SERPINA1, CXCL8, AKR1B1, ACO1, NLRP3, CDC37, SLC3A2, CTSL, SRGN, NPC1, CSF1R, SLC39A13, ACP2, TRAF1, PPIAP22,
CTDSP2, SLC16A3, DSE, PGD, FOSL2, NAMPTP1, ZFP36L1, CISH, PCK2, UNC13D, LRP10, MMP14, SLC16A10, CSF1, ZSWIM4, CD44, FCGR2B, COLEC12, C1QTNF1, CCL1, EMILIN2, GCA, CD40, CCL7, NDRG1,
MKNK1, S100A9, SUSD6, OS9, NR1H3, RPS6KA1, ACTB, PLA2G7, IRAK3, SERPINB2, BCL6, CBX6, C3AR1, PDPN, CASP4, TXNIP, VPS37C, CD53, CLEC4E, PNRC1, SERPINE1, RP11-159J3, MOB3A, MLLT6, CD300C,
CCL5, EREG, GPR68, SNX8, TSC22D1, OSM, LCP1, LILRB1, KMO, RNF149, PCNX1, SLC7A11, POR, TGM2, CD300LF, SESN2, TNIP3, HBEGF, LIMK2, SMOX, HSPA7, CCL3, FCGR2A, PDE4DIP, CYTIP,
NAMPT, TNIP1, ITGA5, AGTRAP, RELB, P2RX4, CALM1, SLC2A3, NOTCH3, PLK3, C1orf122, METRNL, MMP1, MARCO, SLC15A3, VASP, RIT1, SRC, IL1RN, EMILIN1, MMP8, CCND3, PID1, ACTN1, EDEM2,
MT2A, CXCL16, IGSF6, TACSTD2, CXCL1, ITGAV, CCL2, CEBPB, ABCG1, CA12, EFHD2, PLD2, PTGS2, UBE2J1, LRP12, GLUL, CTSH, RHBDD2, GPR84, IFNAR1, PHLDA1, PYGL, CYB5R1

Down-regulated or lower (497):
RPSA TUBB H2AZ1 ARHGAP4 STAB1 MCM7 PLXND1 RPS16 RPS29 GAL3ST4 IRAK1 TUFM PA2G4 APOC1 PIK3AP1 MATR3 SLC16A1 EMP3 VSIG4 MT-CO2 MFSD12 NUCLEOLIN FCN1 RPS26 HNRNPK
GALM FASN RPS23 AP1B1 DOCK2 VAT1 BST2 RPL15 NAP1L1 EEF1D ITGB2 CD81 SPP1 MT-CYB SASH3 HSP90AB1 VAMP8 PFN1 HSPD1 ENC1 MT-CO3 ATP1A1 CHD4 CLTC CLTA
TTYH3 ARHGDIA RPS21 RPL14 LGALS9 EIF5A RIN3 OAS2 RPL18 HNRNPC OAS3 ATP5F1A ABHD2 HEXB GM2A PPT1 IFI30 RPS19 SRSF1 MT-ND4 RPL23A SRSF3 CTSD ARHGDIB RPS24
FCGRT SND1 PRDX1 VIM ITGB5 RPL12 RPL23 ATP5MC3 LIPA S100A6 TYROBP APOE MT-ND1 IDH1 B2M ABHD12 IFI44L UNC93B1 TMEM123 MYO5A RPS9 SLC43A3 NACA RPL37 LAPTM5
GAS7 AKR1A1 NCF4 TUBA1C EIF5B RPL21 HMOX1 JUP SELENOP PTGES3 MACROH2A1 ADAMDEC1 HLA-DRB1 RIN2 RPL34 ATP5F1E MPEG1 QARS SH3BGRL3 ADAP2 RPL9P8 RPL4 RPL10A SCD COMT
SORL1 YWHAG CYFIP1 NISCH PDXK BLTP2 RPL35 ATP6V1B2 CST3 SLCO2B1 NAGK MGAT1 PGAM1 MT-CO1 MSR1 INPP5D CD93 CD99 TKT LY6E HSPA9 CD151 MT-ATP6 RAC1 RPL19
CCT5 FADS1 RPLP2 EIF3K HM13 AL513122 RPS20 ATP6AP2 CTSZ HMGN2 RPL30 TPP1 MT-ND3 EPHB2 ANXA2 TACC3 RPL27 RPL38 MCM4 RPS6 RPS28 RPN2 APLP2 CORO1A MT-ND2
HLA-E BASP1 HDLBP NPC2 HNRNPU EIF3A GLUD1 IL1R2 RPL17 IFIT1 RPL39 RPS13 RGL1 SAMHD1 CCND1 HLA-DRA CORO1C CD36 PPP1R14B LAMTOR4 SERPINB6 RPS27 LDHB SET RPL26
SERBP1 TLN1 LMNA SIPA1 MCM6 RPL3 CYB561A3 GNAS RPL36 GPX4 TAGLN2 SRRM2 RPL29 HMGB1 DAPK1 ALDOA MARCKS NBL1 EIF4A1 LAMP1 RPL10 EIF3C IDH2 MFSD1 HEXA
RPS2 SH3KBP1 ADAR HLA-B RPS25 RPS27A RPL18A RPS12 RPS15A RPL3P4 FPR3 COX4I1 ATP6V0D1 MRC2 YWHAH RPL32 PLEKHO2 WDR11 RXRA ADCY7 MT-ND5 IGFBP4 RPL31 NDUFV1 LTA4H
GNPDA1 RPS4X PECAM1 ISG15 YBX1 GDI2 ATP5F1B CFL1 TRPM2 CALM3 ARL6IP4 KCTD12 BLVRB TUBB4B STAT1 MX2 CSDE1 CD59 RACK1 TUBA1A GPI TLE5 ATP5MC2 TSPO GPNMB
GPX1 IFIT3 HNRNPA3 ADA2 HLA-A FTL DDX3X GRK2 RNF130 PDIA6 ADORA3 RNASET2 RPS3A NASP ADAM8 HNRNPH1 KIAA0930 PCBP2 SLC37A2 C1QC ILF3 RSAD2 PIEZO1 LDHA LASP1
RPL22 C6orf62 TNFRSF1B PKM HNRNPA2B1 IMPDH1 MKI67 AP2M1 LTBP2 HNRNPA1 RPL37A TREM2 MX1 UBC TGFBI RPL5 CANX NCKAP1L TPCN1 FSCN1 SERF2 EEF2 FXYD5 EEF1A1 C3
RANGAP1 RNASE1 FCGR3A TPM3 SCARB2 RPS7 RPL8 LGALS3BP LHFPL2 PLTP PFKL RPL41 RPL6 PRNP CD4 DNMT1 PARP1 IFI6 AHCY NCOR2 PPIA KPNB1 TGFBR1 MSN CAPG
TIMP2 AHNAK EEF1G NONO HLA-DPB1 MPP1 RNF213 LSP1 ZMIZ1 RPL35A GRN RPLP1 YWHAE VASH1 ARHGAP45 SIGLEC10 HSPA8 RPL7 THBD SLC25A6 PRKDC RPS5 MTND2P28 SLC7A8 ASPH
MYOF RAN PCNA HMGA1 MAFB POLR2E SLC12A7 MAT2A SYNGR2 RNH1 GRAMD4 CD84 ASAH1 EEF1B2 MT-ND6 EIF4G2 SLC25A3 GRB2 ACP5 AP2S1 UBA52 RPL36A ITM2B S100A4 SPARC
COTL1 LGMN RPL24 RGS10 CD74 SCAMP2 FABP5 HSP90AA1 ENG IFITM3 GNS SLC39A8 ALDH2 PLCB2 RPS8 FUCA1 DPP7 TNFRSF11A RPL11 PHB1 CTSK PABPC1 NME2 XRCC6 RPS11
RPS3 MCM3 LRP1 CAPNS1 RPLP0 EIF4B PTMA PRPF8 PSAP PREX1 LAP3 G3BP1 KCNAB2 GANAB CAPZB MCM5 LACC1 ERP29 LGALS3 RPS17 RPS10 TPD52L2 SIGLEC1 RPS18 RPL7A
RPS14 GAPDH PLEC RPL13A RPS15 RAB5C TMED10 RAB31 EIF4G1 RPL13 TMSB4X DGKZ MYO9B ANKH TUBGCP2 MLEC AP2A2 TMBIM6 HLA-DPA1 NPM1 OAZ1 GAA FADS2 ABI3 MMP2
TBC1D9B RPL27A MAN2B1 CALM2 RPL28 SGPL1 TSPAN4 CALR DAB2 TMEM119 GSTP1 GNAI2 TUBA1B HK1 ENO1 TK1 CD68 RHOA ME2 SLC25A5 CD9 HTRA1

Study: GSE67427
